# ALDH1B1

Organism: Homo sapiens
Source: CM4AI KOLF21J CRISPRi Gene Perturbation Atlas, Harmonizome

Up-regulated genes (273):
ABCC11, PCDHGA7, TMEM255A, TSPAN13, PPP4C, HAMP, OR2A42, LMNTD1, WFDC12, EGR3, BATF2, HIC1, PRKACA, MYF6, PXDN, FIBIN, SIDT2, LRRC25, MYH13, DEFB1, PODN, CCR3, TBX3, KLK11, ETNPPL,
CXCL2, ZNF329, GLUD2, TAFA5, TNFSF18, TOMM20L, PIAS4, FGB, CACNA1S, CCDC170, AKR7A3, HERC4, ACSS1, RALGAPA2, TMPRSS15, NPIPA8, WFDC6, TRMT44, COXFA4L2, RAD51, LGALS7B, CFAP100, OR6A2, NUP42, KLF10,
CEP89, FBXO28, ART4, OR51A7, SMIM22, IRX1, DNASE1L2, SURF2, KCTD4, ZCWPW1, MARCOL, RASGRP4, KPNA5, ARL5C, TBC1D26, FOSB, OTOP2, DNAAF8, LHX5, TMEM229A, SPDYE6, ANGPTL5, SLC43A2, SLC10A5, LGALS2,
KLHL15, MS4A4A, DACH1, ITGB2, CDC40, LRRC73, OR1L8, MYOT, GLRA3, FLRT3, SNAPC2, TMEM145, CHRNA10, CCDC198, FRMD3, THBD, PCDHGC4, PPEF2, OSTM1, ADGB, PAGE2, MKRN2, TEX101, XPNPEP2, CTBP1,
NAE1, TEX14, EXD3, GPR26, KANSL1L, ADAP2, BAHCC1, SLC25A33, RSF1, F2RL3, ALDH3B2, POPDC1, CCDC185, CCDC142, CA9, NEUROD4, PEX3, EDAR, GOLGA8T, NKX2-6, PRSS55, MBTPS1, ALDH3B1, UBXN10, EIF4G1,
MEPE, TNFRSF12A, DAO, CRISP1, TRAM2, KDM1A, TNFRSF13C, OSTF1, DLK2, ARSH, NTRK1, C8G, CD79A, MORN5, NOTCH4, OR2J3, ICAM2, ZNF805, C20orf144, SEPTIN14, ZAP70, CALCA, B3GALT5, PPP1R27, DENND1A,
RASAL1, CRYBB3, MCPH1, GRB14, ATAD3C, DCST1, GJC2, CYP27B1, PIK3R6, TBPL2, ERICH6, LGALS9, EIF3E, CD48, RAD9A, THEM6, GAMT, GJD2, SLURP2, ABCB11, CXCR5, GNG13, PPP1R9B, TSPAN32, ESAM,
CYC1, CLRN2, MS4A13, ZNF420, DYNC1LI2, ADIPOQ, ANKH, HTR2A, RTP3, PADI4, OR13G1, ACVRL1, CCN5, AVPR1B, NRG3, MS4A4E, CLEC2A, HOXD10, TMEM131, PDE1C, SKIC8, DRC5, GGTA1, HMG20A, HSD17B13,
SYT5, SCRT1, PTGFR, NOD2, KCND3, SPOP, CDH6, CH25H, CYP4V2, KITLG, FBXO11, C19orf85, ZNF831, CACNA1G, GLYAT, ZNF285, BRD1, CHEK1, SOX8, TIPE1, FRRS1L, NT5DC4, OSBP, AGBL1, S100A1,
EFTUD2, SLC38A2, GMNC, MYO16, S100A5, KHDC3L, RGPD4, DPRX, TMEM100, HERPUD2, PCBP3, TMEM176A, UBE2L5, CLEC5A, ITGB3, SKAP2, TSLP, VPS37C, VPREB3, ACOX2, THSD8, ASB15, GOLGA6L4, RNF225, LHFPL7,
KCNE4, WDR93, RSPO1, PPP1R14D, ACKR2, FAIM2, PRKCA, ALOX5AP, MYH9, CPT1A, RD3, TAS2R50, ZNF703, HIGD2B, GLP1R, ARRDC3, KCNH3, ALDH3A1, TNFRSF14, AKR1C2, XCL1, ALLC, FBXO47
